Gene set: CPC019 A375 6H-BRD-K50234570-10.0
Species: Homo sapiens
Database: Enrichr library LINCS L1000 Chem Pert
Set type: genes differentially expressed after treatment with a drug or compound
Resource: https://clue.io/

Up-regulated or higher (101):
ADCY2, ADCYAP1, ADH5, AKAP8L, AKAP9, ALDOB, ANKRD12, AP2S1, APOE, ASRGL1, ATP2C1, BBLN, BSPRY, C11ORF48, C5, CAPN11, CBLL1, CCL25, CCND1, CD81, CDH3, CDHR1, CNGB3, CNMD, CNTN1,
CPA4, CTF1, CYP2W1, DCUN1D4, DDX28, DICER1, DVL1, EDA, ELAC2, EP300, EPOR, ERC2, ERLIN1, FERRY3, FOXC2, FRS3, GAPDH, GRID2, HDGFL3, HES1, HNF4G, HOMER2, HSD17B11, HSP90B1, HSPH1,
IGHM, ITGA2B, ITPK1, LAMB4, LIMCH1, LOXL1, MAIP1, MAP2K3, MELK, MNAT1, NPEPL1, NR0B2, NREP, PCLAF, PHGDH, PKLR, PLSCR2, PLXNA1, PPP1R14B, PRX, PTK2B, RAB2A, REEP4, REG1CP, RFPL2,
RFX1, RGS5, RIMS2, RITA1, RNASEH2A, RPA1, RPL18, RREB1, SERPINB13, SIKE1, SLC22A1, SLC27A3, SLC29A1, SOD2, SOX11, SPINK2, SPN, SPPL2B, SRC, SSTR3, TGFB2, TMEM258, UBE2C, UBQLN2, ZNF512B,
ZNF586

Down-regulated or lower (96):
ACAA2, ACO2, ACSBG1, ACTB, ADA, ADRA2B, AFM, AICDA, AKT1, ALDH4A1, ALDH7A1, ALOX5AP, AMDHD2, APPBP2, APRT, ARHGAP33, ARHGEF17, ARID3B, ASAP2, ASAP3, ASMT, ATP2B1, ATP5MG, ATP6V0E1, ATP6V1C1,
AUP1, BCLAF1, BHLHE40, CA4, CA5BP1, CACNB1, CALHM2, CAPN10, CAPNS1, CARMIL1, CCDC33, CCL5, CCT8L2, CD3E, CDKN2D, CHD8, CHN2, CLDN18, CLEC7A, CLN3, CMPK1, COL10A1, COMT, COPE, COPS3,
CPNE3, CPSF7, CTNNAL1, DDAH1, DDR2, DYRK1B, EBLN2, EFCAB11, EGFR, EHMT1, EIF5A, EPAS1, FBXO11, FDFT1, FERMT2, GCAT, H2BC8, H4C4, HBB, HCN2, HDAC6, HFE, HLA-DMA, HPCAL4, HROB,
ID4, KCNK15, KDSR, LINC01565, NPRL2, NRF1, PIGF, PLEKHH3, POP4, PPIL2, PTPN1, PTPN21, RAC2, SKIC2, TLE6, TMEM97, TP53BP1, ZSCAN12, ZSCAN16, ZYX, ZZEF1
